Organism: Homo sapiens
Source: Enrichr library RummaGEO DrugPerturbations 2025
Set type: genes differentially expressed after treatment with a drug or compound
Resource: https://rummageo.com/

Up-regulated or higher (1298):
A1BG A2ML1 A4GALT ABAT ABCB4 ABCB6 ABCG4 ABHD15 ABLIM3 ABRACL ACAD11 ACAN ACHE ACSF2 ACSS1 ACSS2 ACTL6B ADAM33 ADAMTS19 ADAMTS2 ADAP2 ADCK2 ADCY2 ADCY5 ADGRA2
ADGRB1 ADGRB3 ADGRE2 ADGRE5 ADGRG5 ADRB2 AFAP1L2 AGAP2 AGPAT2 AGPAT3 AHNAK AHNAK2 AK4 AK7 AKR1C1 AKR1C2 AKR1C3 ALDH1A1 ALDH1A2 ALOX15 ALOX5 ALS2CL ALX1 AMBP AMER2
AMN ANG ANGPT4 ANGPTL4 ANGPTL6 ANKRD24 ANO4 ANO9 ANXA11 ANXA2 ANXA5 AOX1 AP1S3 AP3B2 AP5B1 APOBEC3H AQP3 ARHGAP4 ARHGAP8 ARHGEF1 ARHGEF15 ARHGEF35 ARHGEF5 ARID5B ARL11
ARRDC4 ARSA ARSI ARSJ ART5 ASB9 ASCL2 ASIC1 ASPHD1 ASTN2 ASXL3 ATCAY ATG4A ATP10A ATP1A3 ATP1B2 ATP2A3 ATP8A2 ATRNL1 ATXN1 AZIN2 B2M B3GAT2 B3GNT3 B3GNT7
B3GNT9 B4GALNT1 BACE2 BAIAP3 BARX1 BASP1 BATF3 BCAM BCAN BCL3 BCL6B BDKRB2 BDNF BEX2 BEX5 BHLHA15 BIK BLVRA BLVRB BMAL1 BOK BRINP3 BRSK2 BSPRY BST2
BTG3 C10orf105 C11orf87 C19orf81 C1orf115 C1QL2 C1QL4 C3orf52 C3orf70 C4orf50 C8orf88 CA3 CA4 CA8 CACNA1B CACNG4 CADM2 CADM3 CALCB CALCOCO2 CALN1 CALR CALY CAMK2N2 CAMKK1
CAMKV CAP1 CAPN12 CAPSL CARD11 CARD19 CASTOR1 CAV2 CAVIN1 CBFA2T3 CBR1 CBR3 CCDC184 CCDC69 CCDC88B CCDC92B CCN3 CCNI2 CCNO CD177 CD302 CD40 CD7 CD70 CD74
CD8B CD9 CD99 CDC42BPG CDC42EP5 CDH22 CDHR3 CDK5R2 CDKN2A CDKN2C CDKN2D CELF4 CENPW CEP170B CERCAM CES1 CFAP95 CFH CGN CGREF1 CHCHD10 CHGB CHPF CHRD CHRM2
CHRM4 CHRNA3 CHRNB4 CHST1 CILP2 CIMIP5 CKB CKMT1A CKMT1B CLCNKB CLDN10 CLDN11 CLDN5 CLDN6 CLDN7 CLEC11A CLIC6 CLMB CLN8 CLSTN1 CLVS2 CMBL CNMD CNN1 CNNM1
CNRIP1 CNTN1 COBL COCH COL14A1 COL18A1 COL1A1 COL1A2 COL21A1 COL5A1 COL5A2 COL5A3 COL6A1 COL6A2 COL6A3 COL6A6 COL9A3 COMP COMTD1 COX6B2 COX7A2 CPEB1 CPM CPNE4 CPNE7
CPNE8 CPNE9 CPVL CPZ CRACR2B CRB3 CREG1 CRHR1 CRHR2 CRIP3 CRMP1 CRTAC1 CRYBG2 CRYGD CRYL1 CRYM CSRNP1 CST1 CSTB CTSH CXCL12 CXCL3 CYB561 CYB5A CYB5R2
CYCS CYGB CYP1B1 CYP4F22 CYP4X1 CYRIA CYS1 CYSTM1 CYTL1 DAAM2 DACH2 DACT3 DAW1 DBNDD1 DBNDD2 DCHS2 DDAH1 DDN DDX18 DECR1 DENND1C DEPDC7 DES DGKA DGKB
DGKK DHRS2 DHX34 DHX58 DIAPH2 DIPK1A DLGAP3 DLL3 DLX1 DLX4 DNAAF3 DNAI3 DNAJB5 DNAJC6 DNASE2 DNER DNM3 DOC2A DOCK2 DOCK6 DOCK9 DPP10 DPPA4 DPYD DPYSL4
DRAM1 DRAXIN DRC11 DSC3 DTX1 DUSP15 DUSP9 DYRK3 EBF4 ECHDC2 EDA EDARADD EDIL3 EDNRB EEF1A2 EEF1AKMT4-ECE2 EFEMP2 EFHD1 EFNA3 EGFL7 EHBP1L1 EHD2 ELAVL3 ELF3 ELFN1
ELFN2 ELL3 ELOVL2 ELOVL7 EMILIN3 EML3 EMP2 EMP3 ENOX1 ENTPD2 ENTREP2 EPAS1 EPB41L3 EPCAM EPHA1 EPHA10 EPHA6 EPHX3 EPOR EPS8 EPS8L2 EPSTI1 ERBB3 ERC1 ERC2
ESPN ESRP1 ESRP2 ESRRG ESX1 ESYT3 ETNK2 ETNPPL EXOC3L4 EYA1 F11R F12 F2RL1 FAM110C FAM114A1 FAM13C FAM149A FAM162B FAM163A FAM163B FAM184A FAM241A FAM43B FAM78B FAM89A
FBLIM1 FBLN2 FBXL15 FBXL16 FBXO17 FBXO2 FBXO44 FECH FGD3 FGD5 FGF11 FGF12 FGF5 FGFR4 FHIP1A FHL2 FKBP1B FKBP4 FKBP9 FMNL1 FOLR2 FOXC1 FOXJ1 FOXO6 FRMPD3
FUT2 FXYD5 FXYD7 FZR1 GABRA2 GABRA5 GABRB1 GABRB2 GABRD GABRE GABRG3 GABRQ GADD45A GALK1 GALNT14 GALNT5 GALNT6 GALP GAP43 GAS6 GATA5 GATA6 GBGT1 GCH1 GDAP1
GDAP1L1 GDPD5 GFOD1 GFPT2 GFRA2 GIPC3 GIPR GJA3 GJB2 GJD3 GLB1L2 GLRX GLYATL1 GMNN GMPR GNAL GNAO1 GNG11 GNG7 GOLT1A GPC5 GPD1L GPNMB GPR155 GPR157
GPR160 GPR85 GPRIN2 GPRIN3 GPX3 GRB14 GRB7 GRIA4 GRID1 GRID2IP GRIK4 GRIK5 GRIN2A GRIN2B GRIN2D GRIN3B GRM4 GRTP1 GSN GUCY1A2 GUCY1B1 GYPC H1-0 H2AJ H3-3B
H3C7 HAAO HAGHL HAND2 HAPLN3 HBQ1 HCK HDAC1 HERC6 HES7 HEYL HID1 HIP1R HLA-A HLA-B HLA-C HLA-DMB HLA-DPA1 HLA-DQB2 HLA-DRA HLA-DRB1 HLA-DRB3 HLA-E HLA-F HLF
HMCN1 HMCN2 HMSD HMX1 HOXC4 HPCA HPCAL1 HPCAL4 HRH2 HS3ST5 HS3ST6 HSD11B2 HSPA12B HSPA2 HTR1B HTRA1 HVCN1 HYDIN ICA1 ICAM1 ICAM4 ICAM5 ICOSLG IFI30 IGF2
IGFBP4 IGFBP6 IGFBPL1 IGLON5 IGSF1 IL12A IL1A IL1RAP IMMP2L INKA1 IQSEC3 IRF1 IRF4 IRF5 IRF6 IRF8 ISG15 ISM2 ITGA1 ITGA9 ITIH5 ITM2A ITM2C ITPKA ITPKB
ITPR3 JADE2 JAKMIP1 JAML JAZF1 JPH3 KANK3 KCNA2 KCNA6 KCNA7 KCNC3 KCNC4 KCNG1 KCNH2 KCNH3 KCNH7 KCNIP1 KCNIP2 KCNJ10 KCNK15 KCNK17 KCNK5 KCNK6 KCNN1 KCNN2
KCNQ1 KCNQ5 KCNS3 KCP KCTD12 KDELR3 KIAA0930 KIF12 KIF1A KIFAP3 KIFC2 KISS1R KLC3 KLF1 KLF5 KLF8 KLF9 KLK10 KLRG2 KNDC1 KREMEN1 KREMEN2 KRT18 KRT19 KRT8
L1TD1 L3MBTL4 LACTB LAMA4 LANCL3 LARGE2 LAYN LCK LDHA LDLRAD4 LENG9 LGALS3 LGALS8 LHFPL1 LHFPL3 LMO1 LMTK3 LOXL2 LPAR3 LRAT LRCH1 LRFN1 LRFN2 LRRC32 LRRC4C
LRRC73 LRRC75A LRRN2 LRRTM1 LTBP4 LY6H LY6L LYN LYNX1 LYPD1 LYPD3 LZTS1 M1AP MAGI2 MAGIX MAL2 MANEAL MAOA MAP1LC3A MAP3K15 MAP3K5 MAP4K1 MAPK12 MAPK8IP1 MAPK8IP2
MAPRE3 MAPT MARCHF9 MARVELD3 MATCAP2 MATK MATN3 MBNL3 MCIDAS MCTP2 MEGF11 MEIS3 MELTF METRNL MFSD12 MFSD2A MFSD6 MGARP MGAT5B MGST3 MICA MICB MICU1 MISP3 MLXIPL
MMACHC MMD2 MMP14 MMP17 MMP28 MNS1 MPZL2 MRAP2 MRGPRF MRO MST1R MT1E MT1F MT1H MT1X MT2A MUC3B MXRA5 MYBPC2 MYH14 MYL9 MYO16 MYO1D MYO1E MYOZ3
MYZAP NABP1 NACC2 NAGS NALF2 NANOS1 NCAM2 NCAN NCAPG NCKAP1L NDFIP2 NDNF NDRG1 NDRG4 NEFH NEFL NEFM NENF NETO1 NEURL1 NFASC NFATC1 NFE2L3 NFIA NHERF2
NICOL1 NKD2 NKX2-4 NKX3-2 NLRC5 NMNAT2 NMRK1 NMRK2 NMU NOL3 NOTUM NOXA1 NPBWR1 NPFFR2 NPM2 NPNT NPTN NPTX2 NPW NR3C1 NR3C2 NR4A1 NRGN NRK NRN1
NRXN1 NSG1 NTF4 NTRK3 NXPH4 OAS2 OAT OGDHL OLFM1 OLFM2 OLFML2A ONECUT2 OPTN OR1F1 OR2A7 OSBPL10 OSBPL3 OSTF1 OTOG OTUD7A OTULINL OVOL2 P2RX3 P4HA2 PABPC1L2A
PABPC1L2B PACSIN1 PACSIN3 PADI2 PAIP2B PALM3 PANX2 PAPSS1 PAQR5 PAX5 PCBP3 PCDH1 PCDH20 PCDHA9 PCDHB16 PCDHGA5 PCOLCE PCSK1 PCSK1N PCYT1B PDE11A PDE1B PDE4A PDE4D PDGFA
PDLIM1 PDLIM3 PDLIM4 PENK PFKP PGA4 PGA5 PGAP4 PGM1 PGM5 PGR PHLDB3 PHOSPHO1 PHOX2A PID1 PIEZO2 PIK3AP1 PIKFYVE PKLR PKP2 PLA2G12A PLA2G4A PLA2G7 PLA2R1 PLAAT3
PLAC1 PLAC9 PLCG2 PLEKHG6 PLEKHH2 PLLP PLOD2 PLP2 PLPP2 PLPPR2 PLS1 PLXDC1 PLXND1 PNMA2 POGLUT2 POU2AF3 POU2F2 PPARA PPARG PPARGC1A PPFIBP2 PPL PPM1J PPM1N PPP1R14A
PPP1R14C PPP1R1A PPP1R1B PPP2R2C PRADC1 PRCD PRDM14 PRELID2 PRG2 PRICKLE3 PRKAR2A PRKCB PRKCD PRKCG PRKCH PRKCSH PRMT8 PRNP PROCR PROM1 PROSER2 PRPH2 PRR29 PRRG1 PRRG4
PRRT4 PRRX2 PRSS12 PRSS8 PRTFDC1 PRTN3 PSMB8 PSMB9 PSORS1C1 PSTPIP2 PTGER3 PTGFR PTGR1 PTGS1 PTH2 PTPMT1 PTPN3 PTPN5 PTPRN PWWP2B PXDC1 PXMP2 PYCARD PYGL QPCT
RAB11FIP4 RAB11FIP5 RAB20 RAB26 RAB29 RAB37 RAB3A RAB3C RAB3IL1 RAB6B RAC2 RADX RAI2 RAMP1 RAMP2 RAMP3 RAP1GAP RAP1GAP2 RARG RARRES2 RASAL1 RASD2 RASEF RASGEF1A RASGRP2
RASGRP4 RASL12 RBFOX3 RBP7 RBPMS2 RCAN3 RELL2 REPS2 RET REXO2 RGCC RGL3 RGN RGS9BP RHOBTB3 RHOF RIMS3 RIPK4 RIPOR1 RIPPLY2 RLN2 RNASE1 RNASE4 RNASEH2A RNF128
RNF157 RNF208 RPP25 RPRML RRAGD RRAS RREB1 RSPH4A RSPO4 RTBDN RTN2 RTN4R RUBCNL RUNDC3B RUNX3 S100A11 S100A3 S100A4 S100A5 S100A6 S100B S1PR5 SACK1B SACK1G SAMD13
SAMD14 SBK2 SCARB1 SCN1A SCN1B SCN3A SCN9A SCNN1A SDF2L1 SEC14L2 SEC61A2 SELENOM SELENOV SEMA3E SEMA4F SEMA6B SEPTIN4 SEPTIN5 SEPTIN6 SEPTIN8 SERPINB9 SERPINI1 SERTM1 SERTM2 SEZ6L2
SFMBT2 SFRP5 SGCA SGCZ SGK3 SGMS2 SH3GL2 SH3KBP1 SHANK2 SHFL SHISA7 SHISA9 SIAH2 SIGIRR SKAP2 SLC13A5 SLC16A10 SLC16A3 SLC16A7 SLC17A5 SLC17A7 SLC18A2 SLC18A3 SLC18B1 SLC19A3
SLC1A1 SLC22A31 SLC25A30 SLC25A37 SLC27A6 SLC2A3 SLC2A4 SLC30A2 SLC30A3 SLC33A2 SLC35D3 SLC35G2 SLC38A1 SLC38A4 SLC38A5 SLC40A1 SLC43A1 SLC47A1 SLC48A1 SLC4A11 SLC4A3 SLC52A3 SLC5A2 SLC67A1 SLC6A1
SLC6A17 SLC6A20 SLC6A3 SLC7A10 SLC8A1 SLC8A2 SLC9A5 SLCO4C1 SLCO5A1 SLFN11 SLFN12 SLFN5 SLIT3 SLITRK3 SLITRK5 SMAP2 SMARCA2 SMIM10L2B SMIM24 SMOC2 SMTNL2 SNAI1 SNAP25 SNAP91 SNCA
SNCB SNCG SNPH SNTG2 SNX22 SOD3 SORBS3 SORCS3 SOS1 SOWAHB SPINK2 SPINT1 SPINT2 SPMIP5 SPMIP6 SPMIP8 SPNS2 SPOCD1 SPOCK1 SPON2 SPSB1 SPTB SQOR SRPX SRPX2
SRRM3 SSH3 SSTR2 ST8SIA1 ST8SIA3 ST8SIA5 STAC2 STAT6 STC2 STEAP1B STK32B STK39 STMN2 STMN3 STUM STX3 STXBP6 STYK1 SULT1A4 SULT1C4 SULT2B1 SUSD3 SV2B SVOP SYN1
SYN2 SYN3 SYNM SYNPO SYP SYT13 SYT6 SYTL4 TAC3 TACR1 TAFA4 TAGLN2 TAMALIN TBC1D3G TBXA2R TC2N TCAF2 TCEAL2 TCEAL6 TCEAL7 TCF15 TCF21 TCIRG1 TEKT4 TENM1
TENT5C TES TESC TFCP2L1 TFEB TGFB1 TGFBR3L THBS4 THEM6 THEMIS2 THSD7B TIE1 TIFA TINCR TIPE1 TJP3 TMBIM1 TMC6 TMCC3 TMED7-TICAM2 TMEFF2 TMEM102 TMEM108 TMEM119 TMEM121
TMEM125 TMEM130 TMEM132E TMEM145 TMEM198 TMEM200B TMEM215 TMEM255A TMEM255B TMEM271 TMEM38A TMEM54 TMEM59L TMEM63C TMEM74B TMEM92 TMIE TMPRSS2 TNFRSF11A TNFSF11 TNFSF9 TNIK TNNT1 TOX2 TP53INP2
TPBGL TPD52L1 TPMT TPPP TRABD2A TRADD TRIB3 TRIM38 TRIM47 TRIM54 TRIM6-TRIM34 TRIM9 TRNP1 TRPC5 TSEN15 TSHZ1 TSHZ3 TSPAN15 TSPAN2 TSPAN7 TSPO TSTD1 TTC7B TTLL6 TUBA4A
TUBB4A TUBB6 TUNAR TXN2 UAP1L1 UBASH3B UGT3A1 UGT3A2 UGT8 ULBP1 UNC13A UNC5B UNC93B1 UPK1A UPK1B USH1C USH1G UTF1 VAMP5 VASP VEGFB VEGFC VGLL3 VSIR VSTM2B
VSTM2L VWA5B2 WDR86 WFDC2 WIPF3 WIPI1 WNK2 WNT16 WNT8A WWOX XKR7 XPNPEP1 YBX2 ZBTB42 ZC3HAV1 ZCCHC24 ZDHHC19 ZDHHC22 ZDHHC23 ZFYVE28 ZIC1 ZIC4 ZNF600

Down-regulated or lower (565):
ABCD1, ABHD16A, ABL1, ACACA, ACIN1, ADA2, ADGRL3, ADNP, AGER, AJUBA, AKT2, AMMECR1L, AMOTL2, ANKMY1, ANKRD16, ANKRD52, ARHGAP35, ARHGEF10L, ARHGEF11, ARHGEF17, ARHGEF40, ARID1B, ARL4C, ARNT2, ARVCF,
ASXL1, ATF5, ATN1, ATOSB, ATXN7L2, ATXN7L3B, AXIN1, B3GNT5, B3GNT8, BAZ1B, BAZ2B, BCAR3, BCAT1, BCL11B, BCL7A, BCL9, BCLAF1, BLTP3A, BMP1, BOC, BPTF, BRAT1, BRCA1, BRD1, BRD2,
BRD3, BRIP1, BRPF3, BSND, CA14, CAMSAP1, CAPRIN1, CASC3, CBX2, CBX5, CCDC102A, CCDC120, CCN2, CD37, CDC25A, CDK2, CEP192, CEP250, CEP85, CERK, CHD7, CHD8, CHEK1, CHST10, CIC,
CKAP2, CLDN2, CLEC18C, CLIP1, CLVS1, CNN3, CNOT2, CNOT6, COIL, CPSF6, CPSF7, CPT1C, CRAMP1, CREB3L4, CREBBP, CROCC, CRTAC1, CRTC1, CRYBA1, CSDE1, CTBP2, CTNNAL1, CTNNB1, CUL1, CUL4A,
CUL7, CYFIP1, CYTH2, DAG1, DAPK1, DCTN6, DDR1, DDX20, DDX3X, DDX3Y, DDX42, DDX6, DENND11, DENND5A, DENND6A, DGCR8, DHX33, DLEC1, DLG5, DMPK, DNMBP, DOCK7, DPEP3, DPY19L3, DSCAM,
DUSP16, DYNC1H1, DYNC1LI1, DYNLL2, EEIG1, EFL1, EFS, EHMT1, EIF4G2, EIF5, EML1, ENTR1, EPB41, EPC1, EPC2, ERMAP, EWSR1, EXT1, F2RL2, F8, FAM53C, FBN3, FBXL19, FER1L6, FGFR1,
FGFR3, FIZ1, FZD2, GGA2, GIGYF1, GLI2, GNB3, GNL3, GPATCH8, GPLD1, GPR50, GTF2I, GTF2IRD2B, GTF3C6, GTPBP2, GXYLT2, H2AC6, H2BC21, H2BC5, H3C7, H4C15, HCFC1, HDAC7, HECW2, HEXD,
HIC2, HIVEP1, HLCS, HMGB2, HMGCS1, HNRNPDL, HNRNPH1, HNRNPR, HS6ST1, ID2, IGDCC3, IGDCC4, IGF2BP1, IHH, IKZF4, IL34, ILF3, INAVA, ING3, ING5, INTS7, IP6K2, IRF7, IRS4, IVNS1ABP,
JADE3, JOSD1, JRK, JUN, KANSL1, KANSL2, KANSL3, KAT6B, KBTBD2, KBTBD4, KBTBD6, KCNJ13, KCTD15, KDM2A, KDM2B, KDM3A, KDM3B, KHNYN, KIF13A, KIF1B, KMT2B, KMT5B, KRABD3, LANCL2, LDB2,
LIMK2, LMNA, LMNB1, LMO3, LONRF2, LRIG3, LRRC37B, LRRC4, LRRC41, LRRN1, LSM14B, LZTS2, LZTS3, MACF1, MAN2A2, MAP3K12, MARCHF5, MARCKS, MARF1, MARVELD1, MAT2A, MAT2B, MATR3, MAU2, MCL1,
MCM3AP, MCM4, MCM9, MDM2, MECP2, MED12, MEPCE, MEX3A, MGAM, MIDN, MIGA2, MKNK2, MLLT1, MLLT10, MNT, MOB3B, MOV10, MSL3, MTHFSD, MTMR4, MTUS1, MVB12B, MXD1, MYC, MYO10,
MZF1, NACA, NAE1, NAP1L1, NBPF11, NBPF19, NCOA2, NCOA6, NCOR1, NDST1, NEO1, NFE2L1, NFKBIA, NFRKB, NIN, NINL, NISCH, NLGN3, NOL8, NOTCH3, NPIPA8, NPIPA9, NPIPB12, NPRL2, NR2F1,
NRDE2, NRIP1, NSD2, NSMAF, NT5C2, NUAK2, NUCKS1, NUMA1, ODAD2, PALS1, PARM1, PARP11, PATL1, PATZ1, PBRM1, PBX2, PBXIP1, PCDHGA3, PCDHGB6, PCNT, PCYOX1, PDE7A, PDPR, PER2, PGM2,
PHACTR4, PHC2, PHF2, PHF6, PHLDB1, PIK3R1, PIP4K2B, PIP5K1B, PLAGL2, PLCG1, PLEKHG2, PLEKHG3, PLPP3, PLPP5, PLXDC2, PLXNA2, PLXNB1, PLXNC1, PNMA1, PNMA8C, POGK, POGZ, POLE, POLR2A, POM121C,
POU2F1, PPP1R3E, PRDM10, PRDM11, PRDM15, PRDM4, PRR12, PRRC2A, PRRC2B, PRTG, PTCH1, PTPN21, PTPRF, PWWP3A, PXDN, QKI, QRICH1, QRICH2, RAB11FIP3, RAB30, RAB40C, RAB5B, RAD23B, RALGDS, RBBP4,
RBM12, RBM15B, RBMS1, RBSN, RCBTB2, REPIN1, RERE, RFPL1, RFX5, RGS12, RHOB, RIPPLY1, RNASE12, RNF145, RNF38, ROPN1, RPL17-C18orf32, RPL21, RPL6, RPRD2, RPS6KA5, RTL10, RTL6, RXRB, SCAF8,
SCUBE3, SDC2, SDK2, SEMA4C, SEPHS1, SET, SETD1A, SETD1B, SETD5, SETD9, SFMBT1, SFRP1, SGPL1, SGSH, SH3D19, SHBG, SHROOM3, SIX5, SKI, SLC12A7, SLC20A1, SLC25A22, SLC35E2B, SLC38A1, SLC5A6,
SLC6A8, SLC71A1, SMAD1, SMARCC2, SMG9, SMIM10L1, SMOX, SNX33, SNX5, SOCS6, SON, SOX13, SPAG5, SPAST, SPECC1L, SPNS1, SQLE, SRCAP, SRRM2, SRSF2, SRSF6, STAT5B, STMN4, SURF6, SYDE1,
SYNCRIP, SYNGAP1, SYNRG, SYT12, SZT2, TAB2, TAF1C, TAF5L, TAL2, TBC1D14, TBC1D9, TBC1D9B, TBL1XR1, TCAIM, TCF7L1, TEF, TGFBRAP1, TIMELESS, TJAP1, TLK1, TM9SF1, TM9SF4, TMEM169, TMEM254, TMEM38B,
TNPO2, TNRC18, TOB2, TOP2B, TP53BP1, TRIM13, TRIM8, TRO, TRRAP, TSKU, TSPAN14, TSPYL2, TSPYL4, TTBK1, TTC28, TXLNA, TXNDC15, UBAP1, UBTD2, ULK1, ULK3, UPF3A, UPF3B, USP36, USP37,
USP42, USP6NL, USPL1, VEZF1, WDR33, WDR5, WDR81, WEE1, WIZ, WNT5B, WTAP, WTIP, XPA, YAP1, YPEL1, ZBED4, ZBTB12, ZBTB16, ZBTB22, ZBTB35, ZC3H14, ZC3H7B, ZCCHC18, ZFP36L1, ZFP36L2,
ZFP69B, ZFTA, ZFX, ZKSCAN2, ZMIZ1, ZMYM3, ZNF140, ZNF154, ZNF202, ZNF219, ZNF266, ZNF280C, ZNF3, ZNF333, ZNF384, ZNF428, ZNF462, ZNF48, ZNF497, ZNF512B, ZNF561, ZNF566, ZNF592, ZNF618, ZNF624,
ZNF627, ZNF629, ZNF646, ZNF696, ZNF710, ZNF713, ZNF74, ZNF740, ZNF76, ZNF776, ZNF827, ZNF837, ZSCAN25, ZSCAN9, ZXDB

Gene set: GSE232218 1 V 0 VALPROIC ACID HUMAN
Study: GSE232218
